Clofibric Acid-448 mg/kg in Corn Oil-Rat-Heart-5d
Rattus norvegicus, Enrichr library DrugMatrix

Set type: genes differentially expressed in rat or human cells and tissues after a compound
Resource: https://ntp.niehs.nih.gov/drugmatrix/

Up-regulated or higher (288):
Abcb10, Abcc1, Abi1, Abra, Abtb2, Acaa2, Acadl, Acadm, Acox1, Acsl1, Adamts1, Add3, Adora3, Ahdc1, Ak3, Alas2, Alcam, Anp32a, Aoc3, Apoe, Aqp7, Arf4, Arhgef12, Atf3, Atp2b1,
Atp5f1a, Baat, Baiap2, Banf1, Bcr, Bmpr2, Brd2, Bzw2, Ca3, Cacna2d1, Camk2g, Canx, Capn15, Casq2, Cavin1, Cblb, Ccdc86, Ccl2, Ccnd2, Ccnt2, Cd36, Cd47, Cd63, Cdc42, Cdc50a,
Cdh13, Cdk19, Cdkn1a, Cebpd, Chst10, Cidea, Cipc, Cisd2, Clic2, Clp1, Clu, Cnot8, Copz1, Cpd, Cpne3, Cpt1b, Creg1, Csde1, Cul3, Cul5, Cxxc5, Cyp1a1, Cyp26b1, Cyp51, Dapk1,
Dcn, Ddc, Ddit4l, Ddx24, Ddx6, Decr1, Desi2, Dusp2, Dusp7, Ebf1, Ednrb, Efr3a, Ehd4, Eif3a, Enc1, Eps8, Erg, Erlec1, Faap24, Fgl2, Fitm2, Foxa3, Fth1, Fyttd1, Galnt2,
Gda, Gdi2, Ghdc, Gldc, Glod5, Glul, Gnao1, Gpatch8, Gpr21, Gsk3b, Hacd2, Hadh, Hadhb, Hectd1, Hip1, Hipk2, Hmga2, Hnrnpa1, Hrg, Hspa5, Igfbp3, Inhbe, Ints13, Irf2bpl, Isg20l1,
Itgb1bp2, Itm2c, Ivd, Kcnk3, Klf15, Klf4, Klf6, Klf7, Klf9, Kmt5a, Lamp2, Lamtor2, Laptm4b, Ldb3, Lman1, Lmcd1, Lmo4, LOC690109, Lrp6, Macrod1, Maf, Magt1, Map3k12, Mapk8ip1, Mau2,
Med1, Mef2a, Mgat3, Mgp, Mmp2, Mpp1, Mrpl16, Mrpl18, Mrpl43, Mrpl45, Mrps5, Msi2, Msl2, Mtdh, Mtmr9, Mxd4, Myadml2, Mylk3, Myo9b, Mypn, Napa, Nf1, Nfib, Nlgn2, Npm1,
Nptxr, Nt5e, Optn, Oxr1, P4ha1, Paics, Palm2akap2, Papola, Parl, Pck1, Pcmtd1, Pcmtd2, Pdia3, Pdk4, Pdlim5, Pdpk1, Pecr, Penk, Pgap6, Phlda1, Plpp3, Pnpla2, Pnrc1, Popdc2, Ppargc1a,
Ppp1r18, Ppp1r3c, Ppp2ca, Ppp3ca, Ppp4r3a, Prkaa2, Psma4, Psmd4, Pts, Pum1, Pyroxd2, Qki, Rab8b, Rai14, Rbm25l1, Rcor1, Rhoa, Rims1, Rnf166, Rock2, Rpp14, Rps19, Rps20, Rps8, RT1-Da,
Rtl8a, Rtn4, S100a16, Sars1, Sc5d, Scn4a, Scn7a, Secisbp2l, Serpini2, Sertad2, Slc25a20, Slc25a4, Slc4a4, Slc7a9, Sln, Snw1, Sppl2a, Srrm2, Stard10, Stat3, Stt3b, Dst, Tacr1, Tagln, Tcf4,
Tcp1, Timm8a1, Tmed7, Tnni3, Tnrc6a, Tob2, Top1, Tor1aip1, Tpm2, Trappc5, Trio, Trrap, Tsc22d4, Tsn, Ttn, Tubb4b, Txlnb, Txnip, Ube2b, Ube2g1, Ube2g2, Ubl3, Ubqln1, Ucp1, Usp2,
Vapb, Vps51, Wbp1l, Wbp2, Wdr37, Xirp1, Ybx1, Ybx3, Yme1l1, Zbtb7a, Zdhhc20, Zeb1, Zfp36l1

Down-regulated or lower (312):
Ucp2, Ankrd10, Psmc1, Pla2g5, Acot13, Timm17a, Ppp2r1b, Inpp5a, Smyd2, Dek, Akt2, Cltc, Mrpl15, Mdh1, Vdac3, Cox7a2l, Fmc1, Rnpep, Dlat, Hsbp1, Ndufv2, Popdc1, Cox8b, Sorbs2, Ldha,
Jtb, Sdhd, RGD1561181, Ctbp1, Myadm, Nnt, Nme2, Lamtor1, Lum, Mrpl17, Idh3a, Acta1, Rbpms2, Chchd3, Myh9, Tpm1, Pitpnb, Ywhag, Cep85, Eif2s2, Nrep, Psma5, Coa5, Lamb1, Pgk1,
Tpt1, Cryab, Rps17, Ppa1, Mlip, Ywhah, Sdhb, Zfp91, Phb2, Nek7, Mims1, Tcea3, Myl3, Tnni3k, Flna, Arid2, Akt1, Ca14, Pcsk6, Tfrc, Cdv3l1, Rbis, Trak1, Cox7b, Ptpn11,
Col6a3, Vdac2, Tns1, Hhatl, Cox5a, Csrp3, Man1c1, Sparcl1, Ndufs7, Bckdk, Hcfc1r1, Chpt1, Plec, Kiaa1191, Mrps23, Atp5pb, Plpp7, Kat2b, Usp14, Fuom, Egln3, Ldhb, Tagln2, Ptgr2, Card19,
Dmac1, Rps3a, Fam120a, Mrpl42, Rangrf, Dennd5a, Cox6a2, Hikeshi, Sparc, Depp1, Sypl1, Ldhal1, C1h11orf58, Dsp, Anapc11, Cs, Mrfap1, Me3, Bola3, Bri3, Ppp1cc, Gpsm1, Ankrd9, Prdx2, Smad5,
Oxa1l, Tle5, Slc12a7, Rpl10, Fabp4, Cops9, Rps15, Schip1, Septin2, Sub1, Urod, Lamb2, Eln, Cox18, Smim7, Ltbp4, Alas1, Egln1, Iqsec2, Babam2, Mcrip2, Ola1, Ap2m1, Mrps33, Tmed2,
Mtx2, Dennd2b, Col6a1, Wdr13, Tspan12, Ppif, Dusp3, Ppp1cb, Rpl23, Mrpl28, Poglut3, Pdss2, Rpl29, Ndufaf8, C1qbp, Hprt1, Vegfb, Col4a1, Habp4, Btbd1, Dhrs7c, Cycs, Atp5mf, Tmem134, Ndufb8,
Ckm, Pde4dip, Luc7l2, Hopx, Hspb6, Tln1, Vim, Micos10, Agrn, Nipsnap1, Atp5mc2, Fhl1, Fhl2, Ppfibp1, Rps11, Pdk1, Tsen15, Slc25a3, Sdcbp, Wdr83os, Mmp15, Raly, Trim35, Coq10a, Selenow,
Churc1, LOC685548, Slc38a2, Ptp4a3, Shank3, Ptcd3, Ndufs2, Inha, Samm50, Ap1s2, G0s2, Akr1b1, Rraga, Copa, Mdh2, Rab3a, Pacc1, Mavs, Hspb8, Dhrs11, Arhgap21, Fam32a, Ciapin1, Ramp2, Pkdcc,
Adprhl1, Rack1, Snrnp27, C19h1orf198, Slain2, Gpc1, Zfand6, Adamtsl4, Pgam1, Selenof, Col4a5, Tgm2, Ehd2, Akr1a1, Pacsin2, Tpd52l1, Tmem65, Mybpc3, Cr1l, Polr2f, Cav1, Unc119, Fblim1, Guk1, Psmb7,
Rbm39, Ugp2, Ngdn, Rcan2, Prdx1, Gfm1, Ndufa10l1, Psme1, Nexn, Mcee, Slc16a1, Mpc1, Tmem38a, Afg3l2, Fbxw5, Hk1, Atp6v1f, Acads, Kmt2b, Calm2, Rab11a, Hacd1, Rps6, Smpd1, Ndufa3,
Atp5po, Mrps35, Itpa, Kdelr2, Retsat, Ndufb5, Rere, Fh, Lrpprc, Spag9, Tmem41a, Idh3g, Ppp1r14c, Kgd4, Atp5mc3, Miga2, Ntmt1, Sod1, Gypc, Uqcrh, Zfp638, Rpl39, Cd74, Ibsp, Tmem82,
Bsg, Rpl6, Trak2, Ccdc141, Spink8, Lix1l, Ndufa5, Gclm, Slc4a3, Sptbn1, Timm10, Sh3bgr
